BRD-A01593789_CHLORMADINONE ACETATE_NPC_24.0_h_10.0_um
Homo sapiens, Harmonizome dataset LINCS L1000 CMAP Signatures of Differentially Expressed Genes for Small Molecules

Set type: small molecule perturbation
Association: gene-small molecule associations by differential expression of gene following small molecule perturbation
Measurement: gene expression by L1000 assay

Increased expression (109):
- 1060P11.3
- AMOTL2 (angiomotin like 2)
- ANXA1 (annexin A1)
- ASNS (asparagine synthetase (glutamine-hydrolyzing))
- ATF3 (activating transcription factor 3)
- ATP1B1 (ATPase Na+/K+ transporting subunit beta 1)
- AZU1 (azurocidin 1)
- BRD4 (bromodomain containing 4)
- CARS1 (cysteinyl-tRNA synthetase 1)
- CBS (cystathionine beta-synthase)
- CCN1 (cellular communication network factor 1)
- CCN2 (cellular communication network factor 2)
- CD177 (CD177 molecule)
- CD9 (CD9 molecule)
- CDK6 (cyclin dependent kinase 6)
- CEACAM6 (CEA cell adhesion molecule 6)
- CHAC1 (ChaC glutathione specific gamma-glutamylcyclotransferase 1)
- CHI3L1 (chitinase 3 like 1)
- CLCA4 (chloride channel accessory 4)
- CNN3 (calponin 3)
- CORO1C (coronin 1C)
- CST7 (cystatin F)
- CTSG (cathepsin G)
- CXCL1 (C-X-C motif chemokine ligand 1)
- CXCL8 (C-X-C motif chemokine ligand 8)
- DDX21 (DExD-box helicase 21)
- DHRS9 (dehydrogenase/reductase 9)
- DUSP8 (dual specificity phosphatase 8)
- EDN1 (endothelin 1)
- EGR1 (early growth response 1)
- EIF4EBP1 (eukaryotic translation initiation factor 4E binding protein 1)
- ELANE (elastase, neutrophil expressed)
- EPCAM (epithelial cell adhesion molecule)
- ETS1 (ETS proto-oncogene 1, transcription factor)
- FABP7 (fatty acid binding protein 7)
- FKBP11 (FKBP prolyl isomerase 11)
- FNDC3B (fibronectin type III domain containing 3B)
- FOSB (FosB proto-oncogene, AP-1 transcription factor subunit)
- GADD45A (growth arrest and DNA damage inducible alpha)
- GCLM (glutamate-cysteine ligase modifier subunit)
- GDF15 (growth differentiation factor 15)
- GLIPR1 (GLI pathogenesis related 1)
- GPRC5A (G protein-coupled receptor class C group 5 member A)
- GRIA2 (glutamate ionotropic receptor AMPA type subunit 2)
- GULP1 (GULP PTB domain containing engulfment adaptor 1)
- HBEGF (heparin binding EGF like growth factor)
- HDAC9 (histone deacetylase 9)
- HLA-DQA1 (major histocompatibility complex, class II, DQ alpha 1)
- HLA-DQB1 (major histocompatibility complex, class II, DQ beta 1)
- HMOX1 (heme oxygenase 1)
- HSPB8 (heat shock protein family B (small) member 8)
- IGF1R (insulin like growth factor 1 receptor)
- IGKV1-5 (immunoglobulin kappa variable 1-5)
- IGKV4-1 (immunoglobulin kappa variable 4-1)
- IGLV2-23 (immunoglobulin lambda variable 2-23)
- IPO7 (importin 7)
- ITGAV (integrin subunit alpha V)
- KLF2 (KLF transcription factor 2)
- KLF9 (KLF transcription factor 9)
- LCN2 (lipocalin 2)
- LITAF (lipopolysaccharide induced TNF factor)
- LPL (lipoprotein lipase)
- MAP1B (microtubule associated protein 1B)
- MBNL2 (muscleblind like splicing regulator 2)
- MCAM (melanoma cell adhesion molecule)
- MCTP1 (multiple C2 and transmembrane domain containing 1)
- MICAL2 (microtubule associated monooxygenase, calponin and LIM domain containing 2)
- MMP7 (matrix metallopeptidase 7)
- MS4A12 (membrane spanning 4-domains A12)
- MS4A3 (membrane spanning 4-domains A3)
- MT1E (metallothionein 1E)
- MT1M (metallothionein 1M)
- MT1X (metallothionein 1X)
- MTHFD2 (methylenetetrahydrofolate dehydrogenase (NADP+ dependent) 2, methenyltetrahydrofolate cyclohydrolase)
- MYC (MYC proto-oncogene, bHLH transcription factor)
- NCAM1 (neural cell adhesion molecule 1)
- NEFL (neurofilament light chain)
- NIBAN1 (niban apoptosis regulator 1)
- NRIP1 (nuclear receptor interacting protein 1)
- PHGDH (phosphoglycerate dehydrogenase)
- PLK2 (polo like kinase 2)
- PLOD2 (procollagen-lysine,2-oxoglutarate 5-dioxygenase 2)
- PMAIP1 (phorbol-12-myristate-13-acetate-induced protein 1)
- PRKAG2 (protein kinase AMP-activated non-catalytic subunit gamma 2)
- PRSS21 (serine protease 21)
- PRSS23 (serine protease 23)
- PRTN3 (proteinase 3)
- PSAT1 (phosphoserine aminotransferase 1)
- PTX3 (pentraxin 3)
- PYCR1 (pyrroline-5-carboxylate reductase 1)
- SAT1 (spermidine/spermine N1-acetyltransferase 1)
- SCG2 (secretogranin II)
- SERPINE1 (serpin family E member 1)
- SLC4A4 (solute carrier family 4 member 4)
- SLC6A14 (solute carrier family 6 member 14)
- SLC7A1 (solute carrier family 7 member 1)
- SLC7A11 (solute carrier family 7 member 11)
- SOX9 (SRY-box transcription factor 9)
- SPP1 (secreted phosphoprotein 1)
- SQSTM1 (sequestosome 1)
- TACSTD2 (tumor associated calcium signal transducer 2)
- TENT5A (terminal nucleotidyltransferase 5A)
- TFPI2 (tissue factor pathway inhibitor 2)
- TPM1 (tropomyosin 1)
- TXNRD1 (thioredoxin reductase 1)
- UFM1 (ubiquitin fold modifier 1)
- VLDLR (very low density lipoprotein receptor)
- ZFP36 (ZFP36 zinc finger CCCH-type)
- ZYX (zyxin)

Decreased expression (54):
ABCC4, ACOT7, ADD3, ADGRG2, ADO, AKAP7, AKR7A2, B3GNT1, BDH2, C6orf62, CCNF, CLIC3, CPS1, CTSL, DAPK1, DIO2, EFEMP1, EFNA4, ENPP2, EZH2, FBLN1, GALNT6, GMNN, GSTA1, HMGB3,
HSPA8, LANCL1, LY6E, MAFB, METRN, MSH6, NFIL3, NIPSNAP1, PAFAH1B3, PDIA4, PIK3C2B, PIK3R3, PLSCR3, RPA1, RPS11, SCARB2, SERPINE2, SERPINF1, SFRP1, SKIC8, SKP2, SLC7A8, TCAF1, TOP2A, TRIM14,
TRIM29, TUBB, UCP2, WNT5A
